Set: CPC013 A549 24H-BRD-K19166598-10.0
Species: Homo sapiens
Database: Enrichr library LINCS L1000 Chem Pert
Set type: genes differentially expressed after treatment with a drug or compound
Resource: https://clue.io/

Up-regulated or higher (99):
- ABHD2 (abhydrolase domain containing 2, acylglycerol lipase)
- ACOX3 (acyl-CoA oxidase 3, pristanoyl)
- ADAM10 (ADAM metallopeptidase domain 10)
- ADCY2 (adenylate cyclase 2)
- ADCYAP1 (adenylate cyclase activating polypeptide 1)
- AHR (aryl hydrocarbon receptor)
- AKR1D1 (aldo-keto reductase family 1 member D1)
- ALOX5AP (arachidonate 5-lipoxygenase activating protein)
- AMDHD2 (amidohydrolase domain containing 2)
- AP1M2 (adaptor related protein complex 1 subunit mu 2)
- AP2S1 (adaptor related protein complex 2 subunit sigma 1)
- ARID3B (AT-rich interaction domain 3B)
- ARRB2 (arrestin beta 2)
- ASAP3 (ArfGAP with SH3 domain, ankyrin repeat and PH domain 3)
- ASCL1 (achaete-scute family bHLH transcription factor 1)
- ASCL3 (achaete-scute family bHLH transcription factor 3)
- ASIC2 (acid sensing ion channel subunit 2)
- ATP6V0E1 (ATPase H+ transporting V0 subunit e1)
- ATP6V1C1 (ATPase H+ transporting V1 subunit C1)
- BMP7 (bone morphogenetic protein 7)
- C5 (complement C5)
- CACNB2 (calcium voltage-gated channel auxiliary subunit beta 2)
- CACTIN (cactin, spliceosome C complex subunit)
- CAPZB (capping actin protein of muscle Z-line subunit beta)
- CARMIL1 (capping protein regulator and myosin 1 linker 1)
- CASP6 (caspase 6)
- CBLL1 (Cbl proto-oncogene like 1)
- CCHCR1 (coiled-coil alpha-helical rod protein 1)
- CCL25 (C-C motif chemokine ligand 25)
- CCR9 (C-C motif chemokine receptor 9)
- CD40 (CD40 molecule)
- CDC45 (cell division cycle 45)
- CEP83 (centrosomal protein 83)
- CEP85 (centrosomal protein 85)
- CFH (complement factor H)
- CIB2 (calcium and integrin binding family member 2)
- CNTN2 (contactin 2)
- CNTN5 (contactin 5)
- COL8A1 (collagen type VIII alpha 1 chain)
- COMT (catechol-O-methyltransferase)
- CORT (cortistatin)
- CREB1 (cAMP responsive element binding protein 1)
- CREBBP (CREB binding lysine acetyltransferase)
- CRNKL1 (crooked neck pre-mRNA splicing factor 1)
- CYP2J2 (cytochrome P450 family 2 subfamily J member 2)
- DHRS2 (dehydrogenase/reductase 2)
- DPM2 (dolichyl-phosphate mannosyltransferase subunit 2, regulatory)
- DPYD (dihydropyrimidine dehydrogenase)
- DTX3 (deltex E3 ubiquitin ligase 3)
- EDA (ectodysplasin A)
- EIF1AY (eukaryotic translation initiation factor 1A Y-linked)
- EMC7 (ER membrane protein complex subunit 7)
- ESR1 (estrogen receptor 1)
- EZH1 (enhancer of zeste 1 polycomb repressive complex 2 subunit)
- FAM50A (family with sequence similarity 50 member A)
- FASN (fatty acid synthase)
- FBXL12 (F-box and leucine rich repeat protein 12)
- FOXG1 (forkhead box G1)
- GDI2 (GDP dissociation inhibitor 2)
- GLP2R (glucagon like peptide 2 receptor)
- GNA11 (G protein subunit alpha 11)
- GNAT1 (G protein subunit alpha transducin 1)
- GNG11 (G protein subunit gamma 11)
- GOSR1 (golgi SNAP receptor complex member 1)
- GPAA1 (glycosylphosphatidylinositol anchor attachment 1)
- GSDME (gasdermin E)
- HDAC6 (histone deacetylase 6)
- HHEX (hematopoietically expressed homeobox)
- HMG20B (high mobility group 20B)
- HMOX1 (heme oxygenase 1)
- HNF4G (hepatocyte nuclear factor 4 gamma)
- HSD17B11 (hydroxysteroid 17-beta dehydrogenase 11)
- IFNA2 (interferon alpha 2)
- IGL (immunoglobulin lambda locus)
- IL6ST (interleukin 6 cytokine family signal transducer)
- JPT2 (Jupiter microtubule associated homolog 2)
- KNL1 (kinetochore scaffold 1)
- MACROH2A1 (macroH2A.1 histone)
- MELK (maternal embryonic leucine zipper kinase)
- MNAT1 (MNAT1 component of CDK activating kinase)
- NOS3 (nitric oxide synthase 3)
- NPC1 (NPC intracellular cholesterol transporter 1)
- PAIP1 (poly(A) binding protein interacting protein 1)
- PHKB (phosphorylase kinase regulatory subunit beta)
- PRB1 (proline rich protein BstNI subfamily 1)
- PRKAG2 (protein kinase AMP-activated non-catalytic subunit gamma 2)
- PSMC6 (proteasome 26S subunit, ATPase 6)
- PUM2 (pumilio RNA binding family member 2)
- PVRIG (PVR related immunoglobulin domain containing)
- RAB3GAP1 (RAB3 GTPase activating protein catalytic subunit 1)
- SH3BP5 (SH3 domain binding protein 5)
- SPATA6 (spermatogenesis associated 6)
- STK10 (serine/threonine kinase 10)
- TRIM13 (tripartite motif containing 13)
- UBQLN2 (ubiquilin 2)
- ZNF287 (zinc finger protein 287)
- ZNF783 (zinc finger protein 783)
- ZNHIT2 (zinc finger HIT-type containing 2)
- ZNHIT6 (zinc finger HIT-type containing 6)

Down-regulated or lower (68):
DLX4 GUCY1A2 LAMA3 DAXX RAMP2 ZNF407 AMD1 CES3 ACTB LSR MRM1 STAT5B ATP6V1D KIFBP PLEKHH3 HUNK BRD3OS FLAD1 GPATCH3 TES ASAH1 KIAA0485 CLEC7A HUS1 CD47
MARF1 BTN3A1 NSUN6 CDC16 NRXN3 SPP1 CYP51A1 TM6SF1 TRPM3 PRDX3 DUSP3 ADGRE3 NR4A3 PPFIBP2 APPBP2 AKAP17A AAK1 CD164 ARHGDIB LAMP2 SACK1E C6orf62 TMEM109 APMAP ALDH6A1
UBE3C ADCK2 NENF POP4 EIF5A BCLAF1 TEAD3 IL13RA1 IDH3G HOXD10 GUCA2B C2CD2 IFI44L CTSD PRKCI MFNG KCND3 ANKRD12
